# CTNNB1 KD human GSE18560 sample 2098

Organism: Homo sapiens
Source: Enrichr library Gene Perturbations from GEO
Set type: genes differentially expressed after knockdown, knockout, mutation or overexpression of the named gene
Resource: http://www.ncbi.nlm.nih.gov/geo/

Up-regulated or higher (243):
AARS1, ACAT2, ACSS2, ACTG1, AKR1B1, ALDH1B1, ALDOC, ARHGAP32, ARPC3, ASNS, ASS1, ATF4, ATP5MC2, ATP5MG, ATP5MJ, ATP5PF, ATRAID, C2CD4A, CCL15-CCL14, CCNG1, CCT3, CDC42EP5, CKB, COL18A1, COX5B,
COX6C, COX7A2L, CRIPTO3, CUEDC2, CUTA, CYB5A, CYC1, CYP51A1, DBI, DCAF6, DDIT4, DECR1, DHRS2, DPEP1, ECH1, EEF1A1P9, EEF1B2, EEF1G, EEF2, EIF2A, EIF3CL, EIF3F, EIF3L, EIF4B, EPHB3,
ETFA, F8A1, FADS1, FDFT1, FDPS, FNDC10, FSCN1, GABARAP, GAGE12C, GAGE12E, GAGE12I, GAGE3, GAGE5, GAGE8, GPA33, GPX4, H19, H3P6, H4C3, HADHA, HAUS4, HBA1, HES6, HIKESHI, HINT1,
HMGCS1, HSPA8, HSPB1, IDH1, IER3, IFI30, IFITM1, IFITM2, IFITM3, ILF2, INSIG1, IRS2, KIF26A, KISS1R, KLF4, KRTCAP3, LCN15, LCN2, LGALS4, LSS, LTA4H, MAGED1, MDH2, MRPL53, MRPS30,
MSMO1, MT-ATP6, MT-CO1, MT-CO2, MT-ND2, MT-ND3, MT-ND4, MT1H, NACA, NAP1L1, NDUFA1, NDUFA3, NDUFA9, NDUFS2, NDUFS6, NIPSNAP2, NOA1, NOB1, NOP53, NPC2, NUPR1, OAT, OAZ1, ODC1, OST4,
OXA1L, PABPC3, PAPSS2, PARK7, PDHB, PDIA6, PDLIM1, PGAM1, PGM1, PHB2, PHGDH, PIGR, PRAG1, PRDX5, PRXL2A, PSMG2, PTRHD1, QARS, QPRT, RACK1, RBCK1, ROBO1, RPL10A, RPL11, RPL12,
RPL13, RPL13A, RPL13AP6, RPL15, RPL18, RPL21, RPL22, RPL22L1, RPL23A, RPL24, RPL26, RPL27, RPL29, RPL3, RPL30, RPL31, RPL32, RPL34, RPL35A, RPL36, RPL36A, RPL36AL, RPL38, RPL39, RPL4,
RPL41, RPL5, RPL6, RPL9, RPLP0, RPLP0P6, RPS13, RPS14P3, RPS15, RPS15A, RPS16, RPS17, RPS18, RPS2, RPS21, RPS25, RPS29, RPS3, RPS3A, RPS4X, RPS6, RPS7, RPS8, RPS9, S100A14,
SCD, SH3YL1, SHMT2, SLC25A5, SLC25A6, SLC39A4, SLC3A2, SLC7A5, SLC9A3-OT1, SMIM19, SMIM26, SMIM3, SMOC2, SNHG19, SNHG8, SNRPD2, SPIN4, STT3A, SYK, TFF3, TKT, TMEM258, TMEM80, TMSB10, TOMM7,
TOX3, TPD52L1, TPT1, TRABD2A, TRIB3, TRMT112, TST, TXNL4A, UBA52, UQCR11, UQCRC1, UQCRC2, VPS51, VSNL1, YBX1, ZFAS1, ZIC2, ZNG1A

Down-regulated or lower (357):
CERS2, S100P, SLC12A2, MSN, UGT8, PTBP1, COXFA4, NARF, TMEM167A, TAF7, EIF5, YWHAZ, UBQLN1, IFRD2, TUBB4B, RTN3, DPYSL2, PPP1CA, TXNL1, RRM2, SETP4, SERPINB5, EZR, SET, TMSB4X,
LUZP6, SMIM15, GDI2, CDC26, ENO1, AKR1C1, LAMTOR1, NGRN, ERH, MYH4, KPNB1, TUBB, PSMB7, PRSS3, INPP1, PRC1, MCM3, LSR, IER3IP1, DYNC2I2, RAB5IF, FIBP, PTGES3, PRDX1, PSMD2,
HSPE1, GJA1, EPCAM, AREG, RAP1B, CRIP1, P4HB, TRIM28, MAGEA3, CYCS, NMU, ARPC5L, KLK10, SAPCD2, ANXA1, HAUS1, JTB, TMX1, TAX1BP3, CKS1B, NAA50, PKM, PTDSS1, HMGN3, MRPL18,
CSNK2B, HNRNPAB, RPL7L1, PTP4A2, SACK1H, MAD2L1, CYSTM1, SIGMAR1, PERP, PRSS2, PPT1, HDAC1, ARL6IP1, TSPAN13, KIF5B, ASF1B, ME2, ALDH3A2, INO80C, EIF4A3, TXNDC12, AHSA1, MRPL36, MCM2, LGALS3,
HNRNPC, ADI1, UBB, CDH17, CSRP1, HSP90AB1, NR2F2, RAB10, SPINK4, CFAP20, DEK, CHAC2, RNF128, GINS1, UGDH, NDUFA8, SNRPG, HLA-A, SH3BGRL3, MAGEA12, MIR1244-3, FTL, TXNDC5, RAB25, RCC2,
CALM2, UBE2C, PA2G4, SAC3D1, MGAT4B, TALDO1, ANXA2, LASP1, DDX21, GSTP1, ZMPSTE24, TMA7, SNRPD1, LBR, EFNB2, GALNT1, S100A6, KRT18, S100A16, TXNDC17, XRCC5, PTTG1IP, NARS1, FABP5, PSMD1,
TPM1, PSMC6, LGALS3BP, NBL1, RAC1, EIF1, TXN, UFD1, ANXA2P2, HMGB2, PSMB5, AGR2, AK1, KRT8, TIMP1, MTHFD1, SELENOW, PTMA, JPT1, YWHAG, ENOPH1, PCNA, GOLPH3, CFL1, LINC01088,
ALYREF, MAL2, CCNB1, GPX1, CLIC1, TNFRSF11A, CDK4, PCLAF, STARD7, GLO1, EPHX1, MORF4L1, NSMF, KLF5, KARS1, PTMAP5, HSP90AA1, PSMD8, PRXL2B, SERINC1, TMEM45B, EMG1, DSC2, TMBIM6, BZW2,
ITGA6, NPTN, PIH1D1, REG4, UHRF1, FAT1, TMX2, HNRNPK, MCM5, UBE2M, IARS1, PFN1, PSMC1, S100A10, ATP5MK, HACD3, UGT1A10, NTMT1, MARCKSL1, RTN4, PPA1, DYNLL1, CALM1, ANXA11, LOC728825,
AP3S1, RHOU, H2AC19, PARP4, PSMA4, CACYBP, S100A11, DSTN, ABHD3, SRSF6, ISCA1, KIAA1191, RRM1, HSD17B11, SRSF2, GGCT, EIF3I, CDC20, UGT1A6, VDAC2, CD55, NT5C3A, HIF1A, STIP1, UTP4,
KPNA2, CALR, REG1A, H2AX, ATP6V0C, NQO1, UBC, SURF4, MT2A, RARS1, BRI3BP, AGR3, B2M, EIF4H, ANP32B, TUBA1B, GNB2, GYG1, BAG6, RPN2, PLP2, NME1, HMGN2, AKR1C3, ID3,
SLIRP, CLDN2, CD81, ALDH3A1, TPX2, MYL6, CKS2, TRMT5, TMEM14A, POLE3, VBP1, ARPC2, UBE2A, NUCLEOLIN, SLBP, PSMD14, HOXA9, ORMDL2, MELK, ATP6V0B, CCT2, SFN, TXNRD1, CDIPT, ID1,
SNRNP25, TSPAN8, VPS4B, H3-3B, ITGAE, ATP1B3, ITM2B, ATP1B1, UGT1A8, GNG10, SNRPF, RNF138, MRPS2, HSPA5, UBE2S, PSMA6, GPX2, KLK6, DYNLT1, TFF1, ADIRF, ETHE1, NET1, RACGAP1, TUBA4A,
C19orf33, DSG2, TFRC, DRG1, MAGEA6, SEC16A, AKR1B10, H1-2, KRT19, ZWINT, AK3, TUBB3, TUBA1C, PGK1, SERINC5, PTTG1, NUSAP1, ALDOA, C18orf32, TAGLN2, CD44, NAA38, GPRC5A, H2BC12, KITLG,
ADRM1, KLK11, TOMM5, DNAJA1, C12orf75, SDCBP, MT1E

Study: GSE18560
